Lrp5 KO mouse GSE55900 sample 3042
Mus musculus, Enrichr library Gene Perturbations from GEO

Study: GSE55900
Set type: genes differentially expressed after knockdown, knockout, mutation or overexpression of the named gene
Resource: http://www.ncbi.nlm.nih.gov/geo/

Up-regulated or higher (269):
Acaa1a, Acadvl, Acsl1, Adamts5, Adm, Ak4, Akt3, Alas1, Alg5, Amigo3, Ang2, Antxr1, Ap3m2, Apobec1, Apod, Areg, Arhgap29, Artn, Asah2, Atf4, Atp10a, Avil, Avpr1a, Bmp4, Bmper,
Btc, C1qtnf3, C2, Cacna2d1, Calhm6, Calml4, Caml, Camta2, Capn6, Cavin3, Ccdc68, Ccdc80, Ccl5, Cdc42ep3, Cdkn2b, Cemip, Cfb, Cmpk2, Cnnm2, Cog8, Col1a2, Col2a1, Col5a2, Cox18, Coxfa4l3,
Creb3l1, Cryab, Csad, Csf2, Csrp2, Cutc, Cxcl10, Cxcl2, Cxcl5, Cxcl9, Cyb5r1, Cyp51, Dctn3, Dcun1d3, Ddr2, Dhrs7, Dhrs7b, Dnmt3l, Dynlt3, Ednra, Egr2, Eif5a, Emc2, Enpp1, Erg28,
Evi2a, Fam110c, Fbxo32, Fdps, Fkbp7, Flrt2, Flywch1, Foxo1, Fst, Fxyd5, Gbp2b, Gja1, Gjb2, Gpr176, Gpr84, Grem2, H1f2, H2-K1, H2-Q7, H2-T23, H2bc11, H2bc14, H2bc9, Has2, Hcar1,
Hdc, Hk1, Hmgcs1, Hmox1, Hpse, Hsd17b7, Hyi, Ier3, Ifi47, Ifih1, Ifit2, Ifngr1, Igfbp2, Iigp1b, Il13ra2, Il19, Il1a, Il1b, Il6, Irak3, Irf5, Irf7, Isg20, Itlnb, Kcnk2,
Klf2, Klf4, Lamb2, Lbh, Ldaf1, Lgals3bp, Lgi2, Llgl1, Lpar4, Lrrk1, Lss, Lum, Lurap1l, Ly6e, Mapk14, Mapkapk2, Mat2b, Medag, Mettl4, Mgp, Mmp13, Mmp3, Moxd1, Msi2, Msmo1,
Mt2, Mtpn, Mx1, Mx2, Myo1b, Ndrg2, Nfkbiz, Nlrc5, Nos2, Nr4a2, Nt5c3, Nuak1, Nupr1, Os9, Osmr, Panx3, Parp12, Parp3, Pcgf5, Pdgfrb, Pdk3, Pgm2, Phf11a, Phf11d, Plac8,
Plpp3, Plpp5, Pnpla7, Pomt2, Prrc1, Prss46, Psmb10, Psmb9, Lars1, Ptx3, Rab8b, Rabac1, Rassf5, Rnase2a, Rnpepl1, Rps26, Rsad2, Rsph3a, Rspo2, Rspo3, Rtl3, Samhd1, Scarb2, Sdc2, Sdc4,
Sec24c, Sema3a, Serpinb2, Serpinh1, Sertad1, Slc15a3, Slc2a1, Slc2a6, Slc30a7, Slc40a1, Slc6a9, Slc7a11, Slco3a1, Smoc1, Snap47, Snapin, Snf8, Snrpa1, Snx13, Socs2, Sod3, Xdh, Sqle, Sqor, Srebf2,
Srpx, Srpx2, St3gal5, St7l, Stard3, Stard4, Stat1, Sulf1, Tap1, Tap2, Tapbp, Tbl2, Tfb1m, Tgfb3, Thbs1, Thbs2, Thsd4, Tlr2, Tlr3, Tmem106a, Tmem119, Tmem167b, Tmem50a, Tnc, Tnfaip3,
Tnn, Tor1aip1, Trex1, Trim35, Tsc22d3, Tspo, Ttc23, Txndc5, Uba7, Unc5c, Vamp2, Vcam1, Vnn3, Vps25, Vps54, Vrk3, Vwa5a, Wls, Xpo6

Down-regulated or lower (331):
Gpn3, Psca, Fndc4, Rerg, Pou3f1, H2ac22, Etv4, Clu, Mknk2, Mcm2, Or4c115, Bmi1, Clta, E2f6, Llgl2, Tcf19, Rps6ka1, Sptssa, Rragd, Rars1, Hebp1, Hexim1, Edn1, Ecrg4, Alpk3,
Neurl1a, Mboat1, Tceal9, Mapk8ip1, Try10, Map2k3, Smpdl3b, Cdt1, Sdhaf1, Gdf10, Cep43, Cox5a, Haus8, Ddx27, Snu13, Dyrk3, Krt10, Rnf181, Dctpp1, Slc35e3, Dnajc7, Angptl4, Serpina3n, Mrpl38, Sord,
Hsd17b1, Vps37b, Ints5, Snrnp70, Tyms-ps, Tgm2, Loxl4, Ptk7, Lama1, Hat1, Atp5mf, Chtf18, Sult4a1, Wdr6, Ctnnal1, Tpm1, Fndc10, Cox8c, Pard6g, Atad5, Snrpd3, Rell1, Cd9, Flywch2, S100a7a,
Dld, Nrip3, Dner, Chaf1b, Ly6c1, Nanos1, Ndufb4, Mrps6, H2ac10, Timm10, Ank, Stip1, Myl6, Map7d3, Pmm1, H2ac12, Vpreb1a, Adss1, Hcfc1, Uvrag, Ccdc86, Mmd, Klf9, Slc6a8, Stag3,
Limk1, Eeig1, H19, Rnu6, Gstp1, Cadm1, Csrp1, Angpt2, Lman2, Epha2, Gal3st1, Akr1b1, Kctd6, Nudt9, Rab15, Abtb3, Tspan2, Aif1l, Cdkn1c, Pdgfra, Glrx5, Taf13, Hirip3, Klf5, Siva1,
Rangap1, Rtn4, Tatdn2, Dbf4, Gdpd5, Slc8b1, Sqstm1, Slc39a6, Fus, Serpinb9g, Usp20, BC022687, Snrpg, Fibcd1, S100a13, Supt4b, Tinagl1, Pcyox1, Lgals3, S100a3, Pbk, Snx24, Prkcd, HIST1H2AP, Cfl1,
Ddx20, Uqcrh, Cd74, Med10, Mocos, Epop, Laptm4a, Camk2n1, Smarce1, Npm3-ps1, Get3, Dhx38, Or8g2, Ssna1, Rrp12, Cdca7, Atp6ap2, Ccne1, Rasgrp3, Ccne2, B3gnt5, Klhl21, Gdf15, Plau, Zfp37,
Atp5mc1, Or2z8, Tspan7, Tuft1, Pdhb, Fen1, Ndufb6, Psmc3ip, Xtbd1, Bicc1, Nutf2, Mrpl34, Hyal2, Emc6, Or2z2, Slpi, Acta1, Camk1, Chchd10, Gnpda1, Srsf6, Rhod, Fam180a, Atp1b1, Cav1,
Zfpm1, Igfbp3, Ttll12, Tmem43, Fabp3, Enpp5, Slc25a10, Fmc1, Gpnmb, Cdc20, Tmem51, Klhdc10, Ccl8, Tceal5, Nceh1, Laptm5, Crabp2, Uap1l1, Fam117a, Selenoh, Ncaph, Crip2, Arap3, Gstp2, Ankrd1,
Mcm5, Svop, Aprt, Rnmt, Birc5, Prps1, Mzt2, Eno2, Tas2r106, Mis18a, Hspd1, Bcas2, Orc6, Dpp7, Fam50a, Tpd52l1, Sh3bp2, Cdk2, Msh6, Cep55, Loricrin, Exoc4, Gata2, Slc29a3, N4bp2l1,
Dnajc15, Gas6, Gna11, Acot1, Flcn, Cotl1, Procr, Lmnb1, Adissp, H2ac20, Or10al3, Cenpa, Tsen34, S100a4, Csrnp2, Polr2g, Rhox1, Nsmce2, Ccdc3, Slc25a44, Npm3, Metrn, Ap4s1, Or51t4, Idh2,
Retreg2, Atp5mg, Tmem98, Rrp9, Scara5, Fhl2, Cyb561, Pa2g4, Ppm1g, Prpf19, Nudt22, Tmem86a, H2ac15, Ezr, Lgmn, Snx8, Ccnd1, Bex3, Gpx3, Dpy30, Srsf7, Atp5if1, Otud7a, Fbxo2, Pdk4,
Ccnb1, H2az1, Rps27l, Rpa1, Lysmd1, Kpnb1, Hspb1, Mfsd1, H2ac7, Cstb, Nck2, Eif2b1, Sack1g, Eno3, Mtmr10, S100a1, Gpx1, Id1, Eif5, Trnp1, Itga3, Rpp25, Fxyd6, Rab31, Lsm7,
Ccng1, Igsf3, Neu1, Acaa2, Gfer, Odc1
